Set: Simvastatin-1200 mg/kg in Corn Oil-Rat-Kidney-3d
Species: Rattus norvegicus
Database: Enrichr library DrugMatrix
Set type: genes differentially expressed in rat or human cells and tissues after a compound
Resource: https://ntp.niehs.nih.gov/drugmatrix/

Up-regulated or higher (296):
Uba2, Ddit4l, Aldh6a1, Klf15, Nupr1, Snx5, Mepce, Gabarap, LOC120101643, Vnn1, Napa, Lamp2, Dcn, Acadl, Cbr4, Slc38a2, Hadh, Clta, Rps3a, RGD1565157, Pfdn5, Dpys, Txn1, Gpx3, Bola1,
Ran, Lyz2, Hsd17b10, Fth1, Ccng1, Pbld1, Cops4, Usp2, Rsad2, Eif3h, Sars1, Comt, Chd1l, Srrm2, Cpt1a, Sert1, Ccl6, Retsat, Cldn3, Lgals3, Inmt, Acaa1b, Glrx3, C1qc, Psmb4,
Mrps5, Ftcd, Vegfa, Adra1b, Klk1b3, Gchfr, Tns1, S100a4, Lgals8, Mrpl15, Rps6kl1, Pmpca, Sult1c2a, Sts, Crb3, Rpl10, Macrod1, Grpel1, Prodh1, Ppp2cb, S100a16, Tmem147, Mrps35, Pxmp4, C9h2orf69,
Ldhal1, Ppp1cb, Cyp2e1, Acaa2, Rps7-ps20, Irf9, Ubl3, Klf9, Vps51, Rps5, Selenof, Lamtor2, Ugt2b15, Sar1b, Bcl7c, Abt1, Calb1, Tspan3, Hpn, Tbca, Hp, Psma6, Tmem82, Psmb7, Shmt2,
Immt, Gbe1, Fcgrt, Cr1l, Rab17, Pex11a, Ndufb8, Wls, Selenop, Ltap1, Pop5, Ndfip1, Clcnka, Lage3, Atp1a3, Rai14, Pef1, Ctsf, Gk, Akr1c14, Snn, Slc6a12, Etnk1, Scmh1, Dpm2,
Rps17, C1qb, Rbm3, Cct2, Acadvl, Ldha, Kdelr1, Pnpla2, Psma2, Acat1, Hspa8, Cdo1, Cth, Trappc6a, Cnn3, Ppp1r1b, Rps8, Adtrp, Fkbp5, Cmbl, Cyp3a23-3a1, C1h11orf58, Selenoh, Acox1, Sult1a1,
Amfr, Tacstd2, Echs1, Umod, Yrdc, Cisd1, Pklr, Ankrd13c, Exosc5, Mrps23, Hdac6, Lad1, Cnppd1, Tmem252, Plpbp, Akr1b1, Ctsh, Ddi2, Bdh2, Srsf5, Oas1k, Anapc2, Asic3, Adh1c, Slco4a1,
Hrk, Ibsp, Araf, Ankrd37, Dnajc8, Dhdds, Brk1, Usp18, LOC494529, Hibadh, Zfp746, Use1, C1galt1c1, Gnmt, Pdcd2, Ghdc, Cyp51, Txndc12, Glyatl2, Washc3, Rbis, Mgat3, Slc38a3, Rrp7a, Ptpn7,
Aldh3a2, Spp1, Ugp2, Uqcrc2, Kcna2, Arl6ip5, Decr1, Tnf, Katnbl1, Gclm, Ciao2b, Mrps33, Pex5, Stn1, Gnpnat1, Tmbim6, Tsc22d3, Apoe, Cstb, Trappc5, Ddx24, Eps8, Tfam, Zfyve21, Herpud1,
Ppp1r36, Slc4a4, Churc1, Gstm1, Sptbn2, Cp, Gamt, Abhd8, Rpl23, Pck1, Mrpl9, Smad5, Glul, Stx7, Acyp1, Ifit3, Cebpd, Rpl32, Atp6v1f, Plin3, Irf7, Nat8f3, Rpl35a, Hpgd, Rps10,
Cdkn1c, Atp6v0e2, Cryab, Pabir1, Mgp, Gstp1, Plat, Baat, G3bp2, Nme2, Kmt2e, Psenen, Lgals3bp, Snrpel1, Urod, Pccb, Acadm, Pnrc2, Txndc15, Gucy1b2, Cdc50a, Dync1i2, Shisa5, Ehhadh, Suclg1,
Auh, Rpsa, Spcs3, Vmp1, Gpha2, Dnaja2, Hacl1, Pyroxd2, Trmt2a, Mtarc1, Rps20, Timm10, Ube2b, Arf5, Perp, G6pc1, Sdcbp, Kmt5a, Atp6v0b, Psmc2, Tmem223

Down-regulated or lower (304):
Aadat Abhd14b Acsl4 Acsm2 Acta2 Acy1 Adi1 Adora3 Adss2 Agpat1 Agxt2 Akr1a1 Ankrd10 Anpep Ap2m1 Apoo Arid2 Arl2bp Aspa Atp1b1 Atp5f1c Atp5mc1 Atp5mc3 Atp5mf Atp5pb
Atp5po Atp6ap2 Atp6v1c1 Atrnl1 Banf1 Bex3 Bkgd Bola3 Bri3 Bsg C13h1orf115 C18h18orf32 Calm2 Calm3 Camk2n1 Cbx6 Ccdc47 Cd74 Cdipt Cela1 Cfl1 Chd3 Chd4 Cisd3 Clpx
Cltc Cltrn Cmpk1 Coa5 Col6a3 Copb2 Coprs Cops9 Copz1 Coq7 Cotl1 Cox14 Cox5a Cox7b Crtap Crym Cryz Ctdsp1 Ctnnal1 Cuta Cwc27 Cx3cl1 Cxcl12 Cyb5a Cycs
Dao Ddc Defb1 Degs1 Dek Dhrs3 Dio1 Dph3 Dpp4 Dpp7 Dram2 Dusp7 Eci3 Eef2 Egf Ehd1 Eif4g2 Eif5 Enpep Epcam Erp29 Espn Ethe1 Ezr Fads1
Fahd1 Fbln5 Fbp1 Fbxw11 Fbxw5 Fibp Flna Fmo1 Fos Fuom Fxyd2 Gadd45a Gal Galnt11 Gatm Gclc Gdi2 Glb1 Glmp Glod5 Grhpr Gsta2 Gsta3 Gstt3 Haao
Hao2 Hexa HIST1H4B Hmga2 Hmgn1 Hnmt Hnrnpm Hsbp1 Hsd11b2 Htra1 Iah1 Igfbp5 Igsf11 Itm2c Ivns1abp Kat2b Kiaa1191 Kifc1 Klc1 Pnp Lactb2 Lamp1 Lamtor1 Ldhb LOC100125365
LOC302085 LOC685548 Lrp2 Lrpap1 Lsm10 Ltbp4 Manba Mbd3 Me1 Mesd Mgat4b Micos10 Mpc1 Mrfap1 Mrpl16 Mrpl17 Mrpl28 Mrps16 Mrps25 Msrb1 Mxd4 Myh9 Ndrg1 Ndufa5 Ndufaf8
Ndufb10 Ndufb11 Ndufb5 Nedd4 Nedd8 Cbfb Nherf1 Nid2 Nit1 Nlgn2 Nnt Nrep Nudt14 Osbpl9 Palm2akap2 Papss1 Pcolce Pdcd6ip Pecr Pgam1 Pgk1 Phb2 Pkig Plac8 Pllp
Pnrc1 Popdc2 Ppa1 Prc1 Prdx1 Prdx2 Prph Prxl2b Psat1 Psmb3 Psmc4 Psmd2 Psmd4 Psph Pts Puf60 Rab11a Rbm8a Ren Rexo2 RGD1561181 RGD1564906 RGD1565889 Rhcg Rnf10
Rnf5 Rpl10a Rpl12 Rpl39 Rpl6 Rps11 Rps19 Rps6 Rraga RT1-Da Rybp Samm50 Sdhb Sesn1 Sf3b2 Sgta Slc16a1 Slc17a5 Slc19a1 Slc22a1 Slc22a18 Slc22a2 Slc25a3 Slc25a4 Slc29a3
Slc37a4 Slc3a1 Slc40a1 Slc66a2 Slc6a8 Smco4 Snw1 Snx3 Sod1 Sostdc1 Sparc Spats2 Spp2 Sptbn1 Stmn1 Sumo3 Tcea3 Tcp1 Tff3 Tgm2 Thada Thnsl2 Timm17a Tjp1 Tmed10
Tmem126a Tmem176a Tmem218 Tmem256 Tmlhe Tmpo Tollip Tpm4 Tprg1l Tpt1 Trappc1 Trim28 Trim35 Tsc22d1 Tsen15 Tst Tuba1b Tubb4b Tubb5 Uap1l1 Uqcrh Uso1 Vdac2 Vps29 Wbp2
Xylb Zfp36l1 Zfp36l2 Zfp469
